# Genes Down-Regulated In The Cortex Of zQ175 KI Mice Vs WT GSE123657

Organism: Homo sapiens
Source: Enrichr library HDSigDB Human 2021
Set type: gene signatures collected for Huntington's disease research
Resource: https://www.hdinhd.org/

Genes (288):
FEM1C, VHL, FAM107A, DDAH1, C2CD5, PDZD2, STARD8, PTPN5, GPRIN3, CPNE5, OTOF, TMC4, FNDC3B, SUN1, TENM4, GSTM2, NRCAM, AFF3, SCN4B, CALM1, TESC, GLUL, RNF144A, RIMBP2, PPM1H,
ACVR1C, FBXW7, HTR4, GSTM5, CNR1, MYH7, FAT3, EXT1, AP1S1, TRIM2, PIM1, TRPC6, SYCP2, PTPN21, ARHGAP10, RGS8, HJV, SERTM1, PRKCA, CEP41, SH3BGRL2, ALDH1A3, LGI4, GMEB2, VGLL4,
NRN1, HSP90B2P, CACNA2D3, GFPT2, GPR26, GLT8D2, CD4, ICE1, NAT8B, NOL4, INPP4A, GRM3, TUBB2B, KIF17, SUSD5, TBC1D8, NTRK2, MCHR1, DGKI, TTC4, DMKN, GUCY2GP, FNDC9, HUNK, KCNAB1,
AKAP13, LRRK2, REXO5, ERFE, NPTX2, SORCS3, HTT, NPAS2, ATRAID, RHEB, RAB3IP, FLRT2, HTR2A, LINGO3, ANKRD63, SLC35D3, PTGS2, FANCD2, RBPJ, TCHH, LRRC32, SCUBE1, SLC9A5, RASGEF1B, ST8SIA3,
NAT8, AQR, TNNC1, PTPRT, TBCE, PEX5L, NELL1, SMARCC1, IGSF9B, XYLT1, ADCYAP1, OPRD1, PLK5, BACH2, MYLK3, SLC16A6, HEY1, KCNJ10, SYNE1, PPP4R4, TRANK1, OLFM1, GFRA2, LARGE1, ZNF180,
HTR1B, NDRG2, APLN, TMEM91, TSPYL5, HERC6, IL33, NASP, SLC4A4, PEG10, ARPP19, ARPP21, RGS20, SH3RF2, SLC39A10, MAP6D1, INHBA, SBNO1, KCNS2, NEBL, ITGA9, DCLK1, ITPR1, JOSD1, CSMD2,
ERLIN1, GPD1, PTPRVP, HECW2, RASD2, BAALC, RGS2, ABHD2, DLGAP2, NLK, RASL11B, DNAI4, SORL1, PFKP, FAM171A1, GSTM1, COL20A1, KLHL2, KCNK13, INF2, KLK6, RASD1, RGL1, PTGFRN, LRRC74B,
RPH3A, USP43, GPR83, BDNF, SDHAF3, TYRO3, SLC38A5, MDGA1, CAMK2N1, SIAE, RGS9, SYT7, PENK, JCAD, MAPK4, TP53BP1, RYR1, NBL1, LEMD1, USP2, DGAT2L6, PDE7B, RFC5, TNPO1, UNC13B,
CA12, SLC23A3, DGKB, DAB1, TPT1P8, UBXN2B, SLC1A2, GLRX2, DLX6-AS1, CHST11, TAFA1, PTER, SEMA5B, SLC4A11, MICOS10-NBL1, C1QL3, NOPCHAP1, MAGEH1, GNAL, DLEC1, TSNAX, LDHA, PPP1R16B, VIP, SCG2,
DNHD1, ARHGAP4, VTI1B, GSG1L, PMEPA1, FSTL4, STRIP2, CRH, OR4D1, HTRA1, METTL16, CAP2, NTRK3, ATF6, DDIT4L, ARRB1, SV2C, TMEM40, RRAS2, RFLNB, KCNIP3, NWD2, NRXN3, TEX2, R3HDM1,
SIPA1L1, CDKN1A, NPTXR, HSP90B1, ALDOC, ATAD2, FARP1, TUBB2A, LAMP5, ZNF106, DIRAS2, SEC14L1, UGGT1, TSPAN2, PPP1R1B, RGS4, TPT1, SLC7A4, GPR153, PLXNA2, MAS1, MALAT1, DNAH1, CABP7, NPAS4,
SEMA4A, MKX, PITPNC1, UGT8, MEGF11, DRD2, MYO5C, HSPA1L, GCNT4, ADAM33, TP53I11, PDYN, ELMO2

Study: GSE123657
